# LJP006 MCF10A 24H-PI-103-10

Organism: Homo sapiens
Source: Enrichr library LINCS L1000 Chem Pert
Set type: genes differentially expressed after treatment with a drug or compound
Resource: https://clue.io/

Up-regulated or higher (172):
ABCA8, ABCC3, ACKR3, ADAM28, ADAMDEC1, ADH1B, AHNAK, AHNAK2, AHR, AKR1C1, AKR1C2, ALDH6A1, ANXA4, APOD, ARL6IP5, ATP9A, BASP1, BNIP3L, BTG1, C14orf132, C1RL, C6orf62, CALCOCO1, CAMLG, CBLB,
CCN5, CCNG2, CD163, CD55, CD59, CD9, CDIPT, CDK19, CDKN1B, CDKN1C, CFD, CIRBP, CITED2, CLU, CXCR4, CYP1B1, DCN, DDAH2, DEFB1, DEPP1, DIAPH2, EGFR, EPS8, F13A1, FABP4,
FAM114A1, FAM89B, FAXDC2, FBN1, FOXO4, FXR1, FZD7, GAA, GADD45B, GATA3, GDI1, GHR, GM2A, GPX3, GPX4, GRN, GSE1, GSN, GULP1, GUSBP3, H2AC25, H2BC5, HBP1, HMGCL, HMOX1,
IDS, IFI6, IFITM1, IGBP1, IL1R1, IRF9, IRS2, ITGB5, KDM5B, KLF9, KLHL24, LAMP2, LDOC1, LEPR, LEPROT, LTBP1, LXN, MAN2B2, MAOA, MARCHF2, MMP7, MS4A4A, MT1F, MYO6, NCF2,
NMRK1, NNMT, NOTCH2NLA, NPC2, NT5E, NUPR1, OPTN, ORAI3, OSMR, P4HTM, PAPSS2, PDCD4, PHYH, PIK3IP1, PINK1, PLAAT3, PNRC1, POLD4, PPL, PSAP, PTEN, PTK2B, RAB9A, RARRES1, RASGRP1,
RGS2, RPS6KA2, RRAGC, RRAS, SAT1, SELENOP, SERPINA3, SFXN3, SH3BGRL, SLC1A1, SLC35E2B, SLC38A2, SLC67A1, SLC7A7, SNCA, SOD2, SOS2, SOX4, SQSTM1, SST, ST6GALNAC2, STC1, SYNE3, SYT17, TCEAL4,
TCFL5, TFPI, TFPI2, TGFBR3, TIMP2, TMEM140, TNFAIP2, TNS3, TPP1, TSC22D3, TUBA1A, TXNIP, VAT1, VCAM1, VCAN, VNN1, WDTC1, WIPI1, WNK1, YPEL5, ZBTB16, ZNF277

Down-regulated or lower (144):
ABCE1 ABCF2 ADRB2 AHSA1 ALDH1A1 AMD1 ANP32E AQP3 ATP1B1 ATP5MC1 BRCA1 BTG3 BUD23 C1QBP CACYBP CCND2 CD69 CDC6 CEACAM1 CEP15 CSE1L CTPS1 CYCS DBF4 DDX21
DKC1 DLEU1 DPH2 DTL DUSP2 EIF2S1 EIF4EBP1 EMG1 EXO1 EZH2 FEN1 FOSL1 GART GBP1 GINS1 GINS2 GINS3 GLIPR1 GRIA2 H4C3 HBEGF HNRNPAB HNRNPD HSPD1 HSPE1
HSPH1 IFRD2 JMJD6 LGALS3BP LIG1 LMNB1 LRRC59 LSM5 LSM6 LTF MAD2L1 MAK16 MCM10 MCM2 MCM3 MCM4 MCM5 MCM6 MCM7 MELK MLEC MMP9 MRTO4 MYBL2 MYCBP
NME1 NOLC1 NOP16 NOP56 NUP107 NUP98 NXT1 ODC1 PAICS PCLAF PCNA PDE4B PDSS1 PFAS PGC PHB1 PHGDH PHLDA2 PNN PNP POLE2 POLR3G POLR3K POSTN PRMT1
PSAT1 PSMB3 PUS7 RAD51 RANBP1 RFC3 RFC4 RFC5 RRM2 RRS1 RUVBL1 SDF2L1 SERPINB2 SKP2 SLC19A1 SLC25A32 SLIRP SMC1A SNAP25 SNRNP25 SNRPB SNRPD1 SNRPG SRM SRSF3
SRSF7 SUB1 TBC1D4 TFRC TIMM8B TIPIN TK1 TRIP13 TSR1 TUBG1 TYMS UAP1 UCHL5 USP1 VDAC3 VRK1 WDR77 YRDC ZWINT
